NRARP
Homo sapiens, CM4AI KOLF21J CRISPRi Gene Perturbation Atlas, Harmonizome

Up-regulated genes (188):
VCX, THEMIS, HECTD1, PPP1R14D, NOD1, SEPTIN10, LOC128125822, ELF3, ZSWIM2, MUC17, TAFAZZIN, CSTB, MORC1, NEUROD4, PCDHA8, GOLGA8M, VSX2, RSPH10B, GFI1, MYOM2, PDK4, LGI1, PCDHAC2, SMIM31, PPEF2,
PTRH2, IL22RA2, TTC16, LIX1, NR1H4, SUN5, CAP1, GREM1, CYBB, SPMIP10, NPBWR2, OR52N5, ASGR2, OBSL1, PCDHB6, RHD, ZBED6, GPR151, VCAM1, SEC14L3, GP2, MAGOH, LRRC71, IL6, MS4A3,
EYA3, SACK1A, TEX48, SLC25A23, OR10A6, OR5A1, FGB, DERPC, S100G, CGB7, TRADD, LY6K, CLEC14A, CIRBP, FAM32A, OR1C1, TGM4, ZP2, INTS14, SHANK1, ARL14EPL, ROBO4, CCL15, CRYGA, KLRF2,
CEACAM8, ROPN1, FXYD4, ZC3H12D, FOXC2, GOLGA6B, TMDD1, PHOSPHO1, C15orf62, OR52K1, RABEP1, GLT6D1, SLC39A12, STAT5A, ABCA4, AOC1, NAA11, HEMK1, GADL1, SPZ1, PHF24, MAP1LC3C, MAGED4B, F2RL3, EXTL1,
NMUR2, GPX6, AJM1, CDK5R2, HK3, PLA2G4E, DGUOK, IL9R, CDH5, CSAG2, ALPL, SAG, MPP4, ARC, LSM3, ABCF2, ANXA8, SMOX, CCL5, PCDH8, OR14J1, SPMIP7, NLRP1, FAM135B, RHEX,
EMD, PAX3, GJB6, SLC30A4, TMEM52B, PPP1R10, GJD2, AQP10, SCML4, OR52N1, CCN6, TM4SF19, LOC124902436, HABP2, WDFY4, OR5H14, AGTR1, TMEM270, NOG, SPAG6, APOBEC4, ADAM29, KNG1, AQP6, NNMT,
C8orf74, SLC4A1, PRB4, KLF16, LIAT1, ASIC3, STPG1, OR51I2, RNF19A, HELB, SIGLECL1, CCDC178, TUBB8, IRAK2, CHMP4B, ASB15, OR8A1, PPDPFL, GATA5, UGT2B7, EGR2, MAB21L1, NT5C1B, TBXT, LAMP3,
SLC40A1, UGT2A1, SLC25A31, HSPB7, CREBL2, SAA4, NKX2-6, APOL6, TSPAN17, HEMGN, STARD6, CATSPERT, ZPLD1
